Organism: Homo sapiens
Source: Enrichr library Table Mining of CRISPR Studies
Set type: hits from tables of published CRISPR screens

Genes (9):
- ATRX (ATRX chromatin remodeler)
- CDKN2A (cyclin dependent kinase inhibitor 2A)
- CDKN2B (cyclin dependent kinase inhibitor 2B)
- CTNNB1 (catenin beta 1)
- NF1 (neurofibromin 1)
- PTCH1 (patched 1)
- PTEN (phosphatase and tensin homolog)
- RB1 (RB transcriptional corepressor 1)
- TP53 (tumor protein p53)

Gene set: Supplemental, PMC6071863 (Tablesupplemental)
Study: PMC6071863
